# CRCGN015_MCF10A.TP53.M_24H:J24

Organism: Homo sapiens
Source: Harmonizome dataset Carcinogenome Chemical Perturbation Carcinogenicity Signatures
Set type: small molecule perturbation
Association: gene-small molecule perturbation associations by differential expression of gene following small molecule perturbation
Measurement: gene expression by L1000 assay

2,2',5,5'-tetrachlorobenzidine 11.22 um perturbation at 24 h in MCF10A.TP53.M (Carcinogenome)

Increased expression (724):
PTGS2, CXCL2, TP53BP2, RELB, TICAM1, VGLL4, OXSR1, SLC1A4, ABHD6, HMOX1, NCK2, SLC2A6, SPAG4, MYH9, STX4, IL1B, CAB39, PSMD2, MYBBP1A, TPM1, IKBKE, GATAD2A, MUC1, LRRC59, WASHC5,
KLC3, IL36G, MSRA, TIMM22, TIMP2, LRP10, DNAJB2, DDX27, CXCL3, PLOD3, USB1, WASF3, INTS9, CLEC5A, KIF5C, GADD45A, EPN2, DUSP14, PPP2R5B, DDA1, LRRK1, WNT5B, EAPP, PTPN1, ZYX,
NOP14, MMP9, GRB7, STIMATE, FBXL7, XDH, RTN2, SH2B3, TMEM40, TOMM34, MACO1, LYN, ADAP2, LSR, SIPA1L3, DUSP8, PLAUR, CDIP1, ABCF1, TES, ACTN4, TAC3, STAP2, EHD1, CDCP1,
YIPF1, HBZ, ABCC5, KLHL18, SH3GL1, NTNG2, EPN3, STARD5, IL36RN, ANKRD44, ARHGEF5, HBEGF, SIRPA, PPME1, PLEK2, MMP15, CAVIN1, LRPAP1, AGPAT4, CRIPTO3, ARHGAP5, CEMIP2, CLDN17, TMX2, NIPAL2,
MAPKAPK5, MVP, IER3, NDRG4, ESS2, BAZ1A, TXNRD1, SQOR, DAPK3, MINK1, GABBR2, MEF2B, NCLN, PLEKHS1, PCGF3, KDM6B, CTF1, GDI1, CD83, DENND2B, TAF5L, HHLA1, PSG3, MRTO4, FLNC,
RUBCN, HECTD3, SERPINB2, EFHD1, PKP1, PRDM1, AP1G1, RTN4, ERVMER34-1, NALF2, OR1D2, ZC3H12A, ADGRG1, PSMD1, TMC5, VTCN1, MAPK7, ACIN1, LOC114841035, SNAP29, FLNA, ARPIN-AP3S2, NHLH1, NACAD, PCDHGB5,
CYRIA, IL19, STEAP3, KMO, PMAIP1, RAP1GAP, OR2H1, SLC12A2, AKT1, CYB5R3, CEBPE, NRG1, LNPEP, H2BC12, CDC42EP1, PGLYRP4, MPHOSPH6, NTRK1, KLHL21, RAB35, BSDC1, ACTR3, IL17RA, SSBP3, MOK,
NUPR1, SLC39A2, DOCK5, ABCC10, MYL9, SLC49A3, AVEN, DDX10, CLPTM1, ACOX3, SFT2D2, COL17A1, TGFB1I1, OSBPL2, CDR2L, CDPF1, EIF2B5, CERS4, SLC35F6, RASAL1, GBP2, ABR, TCIRG1, INPPL1, ITGA5,
KATNIP, DPP6, SERPINB8, MAPK8, UNC5B, AATF, H2BC4, PTGS1, CHP2, SCFD1, MRPL37, TRPV5, ARHGAP17, PLD2, SLC75A1, MEX3D, REG1A, MGRN1, DEGS1, EPPK1, SDC3, PLAU, LALBA, CLASRP, CDSN,
TAGLN3, SWAP70, LRFN3, TRHDE, DNAJC3, TPST2, BRINP1, ALCAM, CCL3L3, PFKFB3, RHBDF1, MAP3K20, ADAMTSL4, DENND1A, SLC43A3, PSG5, PRAMEF10, SH2D3C, ANPEP, ATOSB, RGS16, TGM5, PODNL1, DNAJC5, IL12RB1,
GPC1, ALOXE3, NOMO3, TUBAL3, IGF2R, CAB39L, GMEB2, STK10, TTLL12, SHISAL1, FST, GHR, ZNF430, GDAP1L1, CCDC134, ZNF706, PSEN1, DCTN1, TOX3, DERL1, RFTN1, PDCL3, BIN3, PEX26, PSG6,
TLN1, KPLCE, PEA15, PANX1, STRN3, GNA15, TAF4B, MNT, HIC2, PLA2G7, RNF122, ARID3A, GRPR, SLC36A1, CDC25A, RAB6B, SRF, ATP6V0A1, ITPKB, TAF2, ABCA1, DCSTAMP, SPATA2L, PIP5K1C, PPP1R14D,
EGF, CLCA1, TGM1, DFFA, TGFA, RAB21, MINDY3, SHC2, DBN1, PLEKHM2, ELOVL1, NXF3, EXD3, NCS1, ARHGEF38, ZNF215, MEP1B, NCF2, TMEM158, APOBR, EFNB1, RHAG, GPRC5D, CXCL8, GATA6,
PTGDR2, TMEM184B, FAT1, GDPD2, TRANK1, SIL1, APOL5, SGTA, MAGI2, TREM2, ALAS1, CNTFR, KCTD9, CYSLTR2, CSDC2, SLC28A3, CTNND2, SLC35B1, FAM193A, LRRC31, INPP5K, SLC34A2, RHCE, ZIC3, GRAMD2B,
PDXDC1, PTPRT, DRP2, MICAL1, LPXN, DRAP1, EIF3CL, SLC20A2, MICALL1, PRSS16, PSEN2, BUB1B, RNF19B, SMTN, IRF6, JPT2, CPLANE2, SLC15A3, STX5, RNF126, HAUS3, SEMA6B, EHD2, SPON2, FCGBP,
CIRSR, MAEA, HTR1A, QSOX1, DNASE1, GABRQ, SQSTM1, RIPK1, MIER2, GABRE, SLC4A2, FCER1G, SPHK1, BLNK, HCFC1, C2CD2, PLCB3, ZNF280A, NANOG, GPR50, DOHH, ARHGAP44, GFOD1, MYO1D, PSG7,
KRT37, PWWP3A, KCNN1, ENTREP2, ULBP1, GPR137B, GABRD, ATF5, SRSF4, SERPINB7, PYDC1, SAP30BP, ELL, PTMS, PIGR, JAG2, DHCR24, BDKRB2, C3AR1, CPLX3, IL15RA, FGF5, MED15, THRB, LHX3,
ADAMTS5, CELA2B, NXPH3, KIAA0930, VASP, TFIP11, TAS2R3, LIMS2, SNAPC4, PPP2R3A, STYXL1, PPP1R15A, INPP4B, CRELD2, CIAO3, STS, RANGAP1, KCNMB1, SQLE, KCNG2, ZG16, ELL3, GNGT2, ZNF426, ADTRP,
EMC3, DIPK1A, TNFRSF17, MAP3K11, ZMPSTE24, VPS35L, MON1B, TRIM36, PEX14, PLEKHA2, COL8A2, PPP1R13B, DEFA5, CRLF2, PWP2, BNC1, CANT1, SAMD9, CER1, SIRT6, KRT33B, SRI, ZNF91, ATG7, SLC5A1,
HBE1, BIK, XYLT1, MCOLN1, CATSPERB, BMP2, SPEG, ACTG2, MOB3B, SLCO3A1, RIOX1, ZDHHC3, PGRMC2, RALGAPA1, SLC9A2, ADAMTS12, P2RX3, NR5A1, MALT1, EHD4, NHERF4, CX3CR1, PADI2, DKK3, SLC9A1,
ITGB2, JUN, CREB3L2, RALA, IL25, OVOL1, PITPNA, ZNRF4, GTPBP1, LIN28A, TOR1B, ARSA, H2BC9, GPR21, CYRIB, PRRC2C, TRIM62, COA7, CD177, ST6GALNAC4, TAS2R16, MSX2, NOTCH1, SERPINE1, AJAP1,
B4GALT2, TPP2, PRODH, DCAF4, GNA11, GJB5, NCAN, MFSD1, INA, CSRP1, KREMEN2, PTK2B, TSLIG3A, CSNK1E, GALNS, HCCS, SLC7A4, ATP2A2, TGFB1, KAT2B, BAX, AMMECR1, REL, MAPKBP1, HOXD9,
JMJD6, GYPB, SLC2A1, OR10J1, MTFR1, GNB3, NOL3, CACNA1B, LIMA1, HMGA1, DAPP1, PPARD, KCTD5, TNF, RABEP2, ZBTB17, OR2C1, CAMTA2, ATP6V0C, PNKD, SHOX, GRIN2C, TIMM50, CYP27B1, SYTL3,
VPS37C, NELFA, GLIPR1, TERT, LOC102724594, PID1, MC5R, FGFBP1, ENPP1, PDGFRB, SRD5A2, MFGE8, FTSJ3, NFE2L2, GRIN2A, TMEM127, AHNAK2, CAV1, OCLN, AQP8, MAP6D1, OR10H3, ATPAF2, CCDC86, MMP24OS,
TAS2R1, ZC3H7B, EEF2KMT, KDM5C, FGF1, GCC1, SNW1, GATA2, CCR9, CCL15, LOC102724560, TMEM94, USP47, NFKB1, BMP10, ASCL3, SEMA5A, CRK, TRAPPC6A, NIPAL3, KCNH2, SRP54, IDO1, SPIN2A, POP7,
SOX4, KLHL35, DBI, CHRNB3, SEZ6L, PAFAH2, TMPRSS5, CDC34, DDX52, CNTN2, ZNF804A, SLCO4A1, USP21, PPP2R5E, DHRS9, CWH43, PRAMEF13, AIFM2, OR3A3, UBE2O, OR12D3, TNIP2, EMILIN2, NEUROG3, PLAAT2,
GREB1L, KIF26B, SNAI1, UBA1, KIF13B, GCGR, ABL2, CNTNAP2, KCNN3, ARHGDIA, GATA1, PHEX, MAP7D1, KRT15, RPS6KA4, CACNA1C, ALX3, FILIP1L, JOSD1, CYP2C19, LOC124906748, GABARAPL1, RANBP3, LMX1B, SLC2A4,
NHERF2, ARMCX4, MT1H, FGF4, FCRLB, GARS1, CCDC87, ADRM1, ZC4H2, TTC22, A4GNT, ANKRD40CL, IGFBP3, PLXNB3, PSG2, ISOC1, IQSEC3, PIK3CA, PLA2G3, GDF3, LINC02854, SYNPO2, OR1G1, PDZD7, NUAK1,
NXN, IL11, ZNF93, IFT54, UBE2G1, TCF3, CRX, KIR2DL4, TBL1X, MAK16, TAPT1, SMURF2, EPS8L1, USP6NL, DAGLA, C2CD3, ST3GAL5, SAMD4B, AGRP, CDKL5, CAPN9, MAIP1, KCNJ5, CCDC106

Decreased expression (495):
DDIT4, UBE2C, CDK4, CDK1, HOXA5, TOP2A, THAP11, CRTAP, TARBP1, DCK, NUSAP1, ANXA7, KHDC4, ANKRD10, PSMG1, PSRC1, FASTKD5, CDC25B, RPA3, KIF14, TOPBP1, PSME1, TSPAN6, MAD2L1, OXA1L,
FIS1, NEIL3, HADH, SESN1, NLRP4, CCNA2, FBXO5, BLCAP, TSC22D3, CENPA, KIF11, EZH2, B4GAT1, ADH5, HSPA1A, PGM1, MELK, CUTC, ATRAID, CDCA4, HSDL2, GNPDA1, NISCH, GADD45B, DDB2,
MSMO1, TXNDC9, TCEA2, LDHD, PRUNE1, GTPBP8, MPHOSPH9, DNAJB1, UBA3, DNAJC15, TMEM38B, IARS2, NNT, MRPS16, PCCB, NDUFB6, UBR7, BOLA1, MNAT1, STMN1, RACGAP1, MKKS, BACE2, PHGDH, HMGB2,
SLC37A4, HLTF, ATP1B1, TIMM9, KYAT1, TSKU, DDX50, PBK, ETFB, TMED10, ASPM, PPA2, CD320, PIMREG, GINS1, ASF1B, IFT52, PCNA, ECH1, NEK2, CEP76, CBR3, RPAP3, MYG1, AURKB,
LETMD1, KDM3A, ZNF189, DLGAP5, HOXA10, CRYZ, PSIP1, LIPT1, ZBTB35, GPX3, GNG10, BTBD3, NUDT6, CCNB2, CRYL1, OSGEPL1, NXT1, PROS1, OXSM, THYN1, HJURP, ITGAE, TCTA, EED, CASC3,
GCSH, CD58, PUM2, CEP55, NIPSNAP1, DSN1, ZNF274, APPL1, PSMD10, SUOX, GALE, PSPC1, EXOC1, PPARGC1A, ICAM3, BHLHE40, ING1, UBE2D1, CNPY3, UBA2, LOC102724023, C2CD5, CDCA3, NIT2, ALDOC,
MYC, SLC27A5, NPC2, SPDL1, MIS12, STX10, DUSP11, CD34, COPZ1, LAGE3, SPC25, ADI1, YEATS4, BTN3A2, IDH1, DNTT, KIF23, MRPS30, CGREF1, MTG1, TMEM168, QARS1, TROAP, GGH, RPS25,
TMEM106B, TMEM267, FZD4, DPY19L4, CLPX, ARHGAP19, LACTB2, GATB, FASTKD3, DPP8, CST3, SMYD2, ECHS1, HIKESHI, MOAP1, DERA, LSM2, BCKDHB, DNAJC24, DHTKD1, AKR7A2, SELENOF, ZBTB25, METTL17, PAFAH1B3,
RPL39L, TMEM230, TSPAN14, PRKAG1, ANKRA2, GTF2A2, FAM111A, ETV1, ZBED8, DNAJC10, ZMYM2, PDK4, NLRP2B, NSMCE4A, HMMR, PPP2R3C, KIF15, CBX3, GCFC2, BBS10, ARGLU1, MTHFD2, ACP6, RPP30, KANSL1,
MGST2, SELL, SNRPB, SKIC8, APOBEC3C, PPIC, STXBP3, DBF4, CHPT1, P4HA2, SPG7, DECR1, TIA1, ZNF184, GET1, RHOT1, ENTPD6, CCNF, GFUS, SCML1, CD2, C1S, CMTM6, SLC25A5, CBR1,
VPS26A, CHUK, ZNF443, HAUS4, RAB33B, CAPRIN2, COASY, TSPYL1, ZMIZ1, ITGB3BP, COQ6, MYO5C, CRIPT, METTL4, CYFIP2, TTK, PM20D1, VLDLR, ACAA1, CMC2, ANP32E, ADPRM, SNUPN, CKAP2, GAA,
SIX1, SNRPE, LGSN, PCYOX1, SEMA3B, PRELID3B, TCIM, ZNF133, RCBTB1, CCNG1, TMF1, TASP1, DNA2, KIF18B, TRAPPC12, NT5C2, KIF18A, TM2D3, SCML2, STN1, GCA, NDUFA3, POLE2, ZNF83, NIPSNAP2,
TSPAN31, AHCY, CHEK2, ZNF384, DFFB, PUS1, MYL6B, METTL18, ABITRAM, OIP5, ZNF518A, DEK, GSTK1, PRKCH, ZNF148, ACYP1, RCOR3, PSMG2, FOXM1, BTAF1, HAGH, MRPL3, REV1, HSPBAP1, IBTK,
CAMK2G, POT1, ALDH3A1, COX15, CPNE3, KANSL2, FXYD2, UNC119, GLT8D1, SLC9B2, H2AC25, ZNF32, RAB5IF, GLOD4, SNX5, COMMD10, PSMB10, ESD, DCPS, MKI67, DCTN3, CIRBP, CAMLG, CLTA, ZBED5,
DEPDC1, MAT2B, P3H4, RMI1, HNRNPH2, HAX1, OXLD1, PTPN3, ARL6IP4, CKS2, MRPL19, RCAN2, TRIM27, HYAL2, SPPL2A, CUEDC2, ARL10, COQ9, PRPS2, ASB9, DZIP1, NDUFA1, ZNF143, SLC2A4RG, IL16,
ATP5PO, PARG, MXD3, IQGAP2, RESF1, MDH1, TRMT61B, TCEAL1, CARD8, SDHC, TSTD1, FBXL4, IFT88, NECAB3, TSNAX, TCTN1, PSMB4, SEMA4D, AKAP11, BZW1, PSMB8, YAF2, COXFA4, SNX17, TSPAN13,
BIRC5, TMEM126B, SMARCD3, ATP5PB, SPG21, ATP5F1E, CDKN3, CKLF-CMTM1, CDC37L1, RSBN1, E2F8, CDC23, ERMP1, CETP, AP1S2, MAP3K1, SPCS1, CGRRF1, ZNF26, ORC6, DENR, LRRC20, SNX2, PPP3CB, NDUFB1,
RALGAPB, SEC22B, PRKAG2, UCHL1, UNC119B, PLSCR1, ABCF3, NFIL3, STAT1, RLIG1, PRKCD, PLK1, RNMT, POLR2B, INSIG1, FZD7, RAD51AP1, SKP1, BCAS3, ATP5MC3, GLB1, AGAP4, SLC29A2, PACSIN3, MARCHF7,
CDC7, ZAP70, AKR1C3, FIRRM, DDX46, BLOC1S1, MOCS2, LYSET, ZNF76, ALX1, HPD, ARFGAP3, PLK4, AKAP7, TBC1D10C, BAG1, SCYL3, ZSCAN5A, SLC35D2, SUV39H1, ZDHHC6, KBTBD4, CENPN, S100PBP, ADSL,
AKAP10, MRPL17, SKA1, POP5, NME4, PPIE, ADGRE5, TRAF5, CSGALNACT1, CETN3, GPSM2, SKIC3, OGDHL, SLC25A40, DET1, PSMA3, BMPR1A, SLF2, GDNF, PREB
